Organism: Homo sapiens
Source: Harmonizome dataset LINCS L1000 CMAP Signatures of Differentially Expressed Genes for Small Molecules
Set type: small molecule perturbation
Association: gene-small molecule associations by differential expression of gene following small molecule perturbation
Measurement: gene expression by L1000 assay

Increased expression (88):
CP SFTPB ANXA10 CLDN18 EGFL6 TTN SELENOP TMEM45A LEPR TNNC1 CYBB DDX3Y CHI3L1 S100A8 HS2ST1 SCPEP1 HOPX CADM1 ALCAM AKR1C2 NMU PSMD10 FZD6 CXCL5 BLNK
ADK TPGS2 CSTA S100P NEBL FBLN1 SLC1A3 P4HA1 NRCAM 1060P11.3 IL18 CXCL13 GPER1 MYL1 VAMP7 TNNC2 CRLF1 DST PAM CPVL SELENOW COL4A5 EFEMP1 PKIA SULT1C2
CFB BCAT1 COG2 BCAM TBX2 CPM CTSH AGL LIMCH1 CNPY3 ALDH3B1 ADRB2 KRT7 AQP3 ESRRG PLS3 CHI3L2 PAPSS1 CAV2 SCARB2 HCAR3 CAPG NREP SCEL FAS
NTS LAMP3 LPL SEMA3C ACTA1 FLRT3 SELENBP1 KCNJ15 IGFBP5 TNNI2 MAOA AKR1C1 GPM6A

Decreased expression (140):
- MKNK2 (MAPK interacting serine/threonine kinase 2)
- ZFP36L2 (ZFP36 like 2 zinc finger CCCH-type)
- SPRY2 (sprouty RTK signaling antagonist 2)
- DNAJB1 (DnaJ heat shock protein family (Hsp40) member B1)
- DDIT4 (DNA damage inducible transcript 4)
- NR4A2 (nuclear receptor subfamily 4 group A member 2)
- EGR2 (early growth response 2)
- SLC20A1 (solute carrier family 20 member 1)
- JUNB (JunB proto-oncogene, AP-1 transcription factor subunit)
- ALDH1A1 (aldehyde dehydrogenase 1 family member A1)
- APOLD1 (apolipoprotein L domain containing 1)
- RGL1 (ral guanine nucleotide dissociation stimulator like 1)
- HBEGF (heparin binding EGF like growth factor)
- STC1 (stanniocalcin 1)
- SSH1 (slingshot protein phosphatase 1)
- IER3 (immediate early response 3)
- CEMIP2 (cell migration inducing hyaluronidase 2)
- STC2 (stanniocalcin 2)
- TSC22D1 (TSC22 domain family member 1)
- TMEM70 (transmembrane protein 70)
- RGS1 (regulator of G protein signaling 1)
- FEM1C (fem-1 homolog C)
- PIK3R1 (phosphoinositide-3-kinase regulatory subunit 1)
- SLC35D1 (solute carrier family 35 member D1)
- HILPDA (hypoxia inducible lipid droplet associated)
- F2RL1 (F2R like trypsin receptor 1)
- BTG1 (BTG anti-proliferation factor 1)
- KRT18 (keratin 18)
- CTSK (cathepsin K)
- EDN1 (endothelin 1)
- RPL38 (ribosomal protein L38)
- AZGP1 (alpha-2-glycoprotein 1, zinc-binding)
- FOXG1 (forkhead box G1)
- ARL4C (ARF like GTPase 4C)
- ESR1 (estrogen receptor 1)
- HES1 (hes family bHLH transcription factor 1)
- ZC3H12A (zinc finger CCCH-type containing 12A)
- PLK2 (polo like kinase 2)
- MAFF (MAF bZIP transcription factor F)
- CCNF (cyclin F)
- SLC2A3 (solute carrier family 2 member 3)
- CD24 (CD24 molecule)
- RHOB (ras homolog family member B)
- SOX9 (SRY-box transcription factor 9)
- AREG (amphiregulin)
- SDC4 (syndecan 4)
- GEM (GTP binding protein overexpressed in skeletal muscle)
- KLF10 (KLF transcription factor 10)
- SPRY4 (sprouty RTK signaling antagonist 4)
- EPB41L3 (erythrocyte membrane protein band 4.1 like 3)
- ZNF331 (zinc finger protein 331)
- IRS2 (insulin receptor substrate 2)
- NFIL3 (nuclear factor, interleukin 3 regulated)
- CCNE2 (cyclin E2)
- MTF2 (metal response element binding transcription factor 2)
- PEG10 (paternally expressed 10)
- DLC1 (DLC1 Rho GTPase activating protein)
- EIF4A1 (eukaryotic translation initiation factor 4A1)
- EXOSC4 (exosome component 4)
- EIF5 (eukaryotic translation initiation factor 5)
- SGK1 (serum/glucocorticoid regulated kinase 1)
- RPS11 (ribosomal protein S11)
- TGIF1 (TGFB induced factor homeobox 1)
- TSC22D2 (TSC22 domain family member 2)
- TFAP2A (transcription factor AP-2 alpha)
- PHLDA2 (pleckstrin homology like domain family A member 2)
- TNFAIP3 (TNF alpha induced protein 3)
- TFF1 (trefoil factor 1)
- HSPA8 (heat shock protein family A (Hsp70) member 8)
- BTG2 (BTG anti-proliferation factor 2)
- CDCA4 (cell division cycle associated 4)
- TTF1 (transcription termination factor 1)
- NR4A3 (nuclear receptor subfamily 4 group A member 3)
- PTPRN2 (protein tyrosine phosphatase receptor type N2)
- MGP (matrix Gla protein)
- ETS2 (ETS proto-oncogene 2, transcription factor)
- JUN (Jun proto-oncogene, AP-1 transcription factor subunit)
- MAPKAPK5 (MAPK activated protein kinase 5)
- ABCA8 (ATP binding cassette subfamily A member 8)
- CBR3 (carbonyl reductase 3)
- MAT2A (methionine adenosyltransferase 2A)
- ALDOB (aldolase, fructose-bisphosphate B)
- IFI27 (interferon alpha inducible protein 27)
- THBS1 (thrombospondin 1)
- FIS1 (fission, mitochondrial 1)
- WEE1 (WEE1 G2 checkpoint kinase)
- CCN1 (cellular communication network factor 1)
- IER2 (immediate early response 2)
- AKAP12 (A-kinase anchoring protein 12)
- SIK1 (salt inducible kinase 1)
- TIPARP (TCDD inducible poly(ADP-ribose) polymerase)
- KCNE4 (potassium voltage-gated channel subfamily E regulatory subunit 4)
- EFNB2 (ephrin B2)
- CDKN1B (cyclin dependent kinase inhibitor 1B)
- RGS4 (regulator of G protein signaling 4)
- HJURP (Holliday junction recognition protein)
- ARID5B (AT-rich interaction domain 5B)
- ADM (adrenomedullin)
- BAMBI (BMP and activin membrane bound inhibitor)
- JMJD6 (jumonji domain containing 6, arginine demethylase and lysine hydroxylase)
- MRPS30 (mitochondrial ribosomal protein S30)
- PTX3 (pentraxin 3)
- XBP1 (X-box binding protein 1)
- IER5 (immediate early response 5)
- TM4SF1 (transmembrane 4 L six family member 1)
- SATB2 (SATB homeobox 2)
- GADD45B (growth arrest and DNA damage inducible beta)
- FOSL1 (FOS like 1, AP-1 transcription factor subunit)
- NFKBIA (NFKB inhibitor alpha)
- SETMAR (SET and mariner transposase domain methyltransferase)
- CCNA2 (cyclin A2)
- LAMA3 (laminin subunit alpha 3)
- ZFP36L1 (ZFP36 like 1 zinc finger CCCH-type)
- IL32 (interleukin 32)
- TRIB1 (tribbles pseudokinase 1)
- NRN1 (neuritin 1)
- ZFAND5 (zinc finger AN1-type containing 5)
- EGR3 (early growth response 3)
- LDLR (low density lipoprotein receptor)
- KLF2 (KLF transcription factor 2)
- CCN2 (cellular communication network factor 2)
- ZFP36 (ZFP36 zinc finger CCCH-type)
- DUSP5 (dual specificity phosphatase 5)
- RPP38 (ribonuclease P/MRP subunit p38)
- KLF9 (KLF transcription factor 9)
- KLF6 (KLF transcription factor 6)
- MCL1 (MCL1 apoptosis regulator, BCL2 family member)
- CEBPB (CCAAT enhancer binding protein beta)
- MYC (MYC proto-oncogene, bHLH transcription factor)
- HOXA5 (homeobox A5)
- DUSP6 (dual specificity phosphatase 6)
- FASTKD5 (FASTK mitochondrial RNA regulator 5)
- TGFBR3 (transforming growth factor beta receptor 3)
- PHLDA1 (pleckstrin homology like domain family A member 1)
- TCIM (transcriptional and immune response regulator)
- BEX1 (brain expressed X-linked 1)
- SCGB2A1 (secretoglobin family 2A member 1)
- TOB2 (transducer of ERBB2, 2)
- FZD7 (frizzled class receptor 7)
- NOP56 (NOP56 ribonucleoprotein)

Gene list: BRD-K21680192_mitoxantrone_HS578T_3_h_3.33_um
